Discrimination Mrnas Fmrp Neural GSE112502 1
Mus musculus, Enrichr library RNAseq Automatic GEO Signatures Mouse

Study: GSE112502
Set type: genes differentially expressed between conditions of a GEO RNA-seq study

Up-regulated or higher (250):
2810408A11Rik 3110070M22Rik 4921536K21Rik 4933415A04Rik A130051J06Rik Abhd8 Ccr10 Acsl5 Actr6 Add3 Adgrv1 Adissp Adora3 Ahnak AI464131 Ajuba Aldh1a1 Amigo1 Ampd3 Amt Angpt2 Ankle1 Anxa6 Apeh Aqp11
Arhgap29 Arx Atxn7l2 Bag3 BC030499 Bcas1 Bcl11a Bex1 Bid Ca2 Ca3 Camkk1 Camkmt Card10 Ccdc136 Ccdc166 Ccdc187 Ccdc34 Ccnjl Cd93 Cdc42ep4 Cdon Ceacam1 Celf2 Cfap54
Cgas Cgref1 Chd3 Chek2 Chn1 Cited1 Cnga3 Coa8 Coro2b Cyb561d1 Cyp1b1 Cyp4x1 Ddb2 Desi1 Dmbx1 Dmrta2 Dnaaf3 Dnase1l1 Dpf3 Drc10 Drc3 Dusp18 Dynlt2b E2f5 Ebag9
Ebf2 Eda Eef2kmt Efemp2 Elovl2 Epb41l4a Epha3 Eva1c Eya1 Ezr Fam110b Fam167a Fbln2 Fggy Foxc1 Foxg1 Fstl1 Gbp3 Gbp7 Gfra2 Gm15452 GM17374 Gm21742 GM42742 Gpd1
Gpr158 Gpr179 Gria3 Grm3 Gstm6 Gstp1 Gucd1 Hcfc1r1 Heph Hlx Hmga1 Cpd Ift172 Igf2bp3 Igtp Intu Itga6 Itgb4 Jmjd8 Kcnab3 Kcnc4 Kcnn3 Kdr Kif19a Kif24
Klhdc8b Klk14 L3hypdh Lag3 Llgl1 Lrrc32 Lrrc75a Ltbp3 Lynx1 Mapkap1 Mchr1 Med14 Mest Metrn Mettl5 Mlxipl Myo1e Naaa Ndn Ndufaf1 Neurl1b Nhlrc1 Nhsl2 Nim1k Nmnat3
Npl Npnt Nqo1 Nr2f2 Nradd Nudt14 Nup210 Nwd1 Nxt2 Oacyl Pax9 Pcdha4 Pcdhga2 Pcdhga4 Pcdhga6 Pcdhga7 Pcdhgb2 Pcdhgb7 Pcsk5 Pfkfb3 Phf7 Pigq Pla2g3 Plekhf2 Pml
Pou3f4 Ppcs Ppp1r1b Prepl Prkag2 Prr5l Prxl2b Pxmp4 Rab17 Rab26 Rab29 Rai2 Rdh9 Rfx4 Rgs3 Rgs8 Rnf113a2 Rnf32 Rom1 Rpp21 Rps6ka1 Rsph1 Rtl5 Rtn4rl1 Rwdd2a
Sack1d Samd10 Selplg Sema4b Septin11 Septin4 Shfl Sirt6 Slc25a53 Slc29a1 Slc2a1 Slc38a1 Slc60a2b Smco4 Smg6 Snph Sntg2 Sp100 Sp9 Sparcl1 Spdya Srebf1 Syce2 Tagln3 Tbx18
Tcam1 Tek Tgfb3 Them6 Thoc6 Thrsp Tmem107 Tmem164 Tmem238 Tmem253 Tnfrsf10b Tnfsf13 Trf Trp73 Trpm6 Tsc22d3 Tubd1 Ubiad1 Vangl1 Wdr62 Wnt4 Xpnpep3 Zfp82 Zfp941 Zfp970

Down-regulated or lower (250):
1500009L16Rik, 1700025G04Rik, 1700109H08Rik, 4930523C07Rik, Acot9, Adgre5, Adra1b, Agpat4, Ak5, Ank1, Ankrd33b, Ankrd44, Ano4, Areg, Arpc2, Atp2b2, Atp9a, Barx1, Basp1, Bhlhe22, Brsk1, Cacna1b, Cacna1h, Cadm3, Calb2,
Cbln1, Ccdc149, Cd302, Cdc14b, Cdk2ap1rt, Cdk8, Cdkn2b, Cep170b, Chst1, Chst15, Cish, Ckmt1, Cltb, Clxn, Cnst, Col5a2, Cplx1, Cracdl, Crmp1, Cryz, Ctbs, Cxcr4, Cyb5r1, Cyfip2, D430019H16Rik,
Dchs1, Dera, Dgkd, Diras1, Diras2, Dner, Dusp3, Efna5, Egf, Ehd3, Endod1, Epha2, Ephb6, Ercc5, Espn, Fam177a, Fam177a2, Fas, Fbxl2, Fgf13, Flrt1, Fmnl1, Fmr1, Foxf1, Fuca2,
Fxyd6, Fzd1, Galnt17, Galr2, Garnl3, Gata3, Gdap2, Gm10297, Gm16199, Gm2237, Gm29164, Gm9887, Gnao1, Gp1bb, Greb1, Grip2, Gsx1, H2-Ab1, Hapln4, Hdac11, Hsd17b7, Ifitm3, Iglon5, Il1r1, Inf2,
Irx1, Irx2, Itga3, Jag2, Jph1, Jph4, Kalrn, Kif5c, Lancl3, Lgals9, Lgi2, Lhx1, Lhx4, Lhx6, Lmo1, Lpar2, Lpgat1, Lratd2, Lrrn2, Ly6h, Map1lc3a, Marchf4, Mars2, Mcf2l, Mdfi,
Megf6, Mgat5b, Micall1, Mkx, Msx1, Myadm, Myl9, Nectin1, Nfasc, Nipsnap1, Nkd2, Nkx2-2, Nlrc5, Notum, Npdc1, Nrn1, Nxph3, Onecut1, Otud7a, Pagr1a, Pax2, Pcdh11x, Pcdhb10, Pcdhb11, Pcdhb2,
Pcdhb3, Pcdhb4, Pcdhb7, Pcdhb8, Pcdhb9, Pcdhga5, Pcdhgb8, Pde2a, Pde9a, Plekha6, Plekhg3, Plpp6, Pltp, Plxdc2, Podn, Podxl, Popdc1, Pou4f1, Ppp1r26, Prkar1b, Prkcg, Pstpip2, Ptgr2, Ptpn14, Ptpru,
Qpct, Rab11fip5, Rapgef5, Raver2, Rbfox2, Rftn1, Ric3, Rnd3, Rnf125, Ror2, Rprm, Rusc2, S100a11, Scml4, Scn1b, Scn3b, Scn5a, Scrn1, Sdk2, Sec24d, Septin3, Septin5, Sertad4, Spp1, Shank1,
Shd, Shisa7, Six1, Six2, Slc16a11, Slc25a20, Slc25a24, Slc35f1, Slc38a3, Slc39a11, Slc45a3, Slc4a3, Slc75a1, Slc8a2, Sorcs2, Sparc, Spats2l, Speg, St3gal6, St8sia1, Stim1, Sult4a1, Syngr3, Syt9, Tbc1d16,
Tbc1d2, Tbc1d24, Tfap2a, Tigd5, Tle3, Tmcc2, Tmem179, Tpbg, Trak2, Trim35, Trim71, Ttll3, Tubb4a, Ubb-ps, Uchl1, Vim, Vwa1, Zfp114, Zfp133-ps, Zfp281, Zfp551, Zfp583, Zfp612, Zfp747l1, Zkscan16
